Perturb_8932_KD_OAS2_SRP345622
Homo sapiens, Harmonizome dataset PerturbAtlas Signatures of Differentially Expressed Genes for Gene Perturbations

KD perturbation targeting OAS2 in human epidermal keratinocytes cell (Study accession: SRP345622) (PerturbAtlas)

Set type: gene perturbation
Association: gene-gene perturbation associations by differential expression of gene A following perturbation of gene B
Measurement: gene expression by RNA-seq

Increased expression (25):
- IL6R (interleukin 6 receptor)
- INHBA (inhibin subunit beta A)
- CBX1 (chromobox 1)
- MAPRE1 (microtubule associated protein RP/EB family member 1)
- SPRR2A (small proline rich protein 2A)
- DNAJB6 (DnaJ heat shock protein family (Hsp40) member B6)
- LGALSL (galectin like)
- HIPK3 (homeodomain interacting protein kinase 3)
- C1QTNF1 (C1q and TNF related 1)
- LMBRD1 (LMBR1 domain containing 1)
- MMD (monocyte to macrophage differentiation associated)
- GADD45A (growth arrest and DNA damage inducible alpha)
- RNF7 (ring finger protein 7)
- SPRR1B (small proline rich protein 1B)
- IL36RN (interleukin 36 receptor antagonist)
- ZMAT3 (zinc finger matrin-type 3)
- TNFAIP3 (TNF alpha induced protein 3)
- ELOVL7 (ELOVL fatty acid elongase 7)
- DBT (dihydrolipoamide branched chain transacylase E2)
- MTSS1 (MTSS I-BAR domain containing 1)
- SPOPL (speckle type BTB/POZ protein like)
- HINT3 (histidine triad nucleotide binding protein 3)
- TMEM254 (transmembrane protein 254)
- SDCBP2 (syndecan binding protein 2)
- BIRC3 (baculoviral IAP repeat containing 3)

Decreased expression (18):
GNB4, FAM20B, NUTF2, PPFIBP1, TENM2, STK4, SEC23A, C5orf22, PTPRF, MRGBP, EDEM1, SERPINH1, UBE3C, CHST14, PTPN11, SPDL1, AP3M1, SPINT2
